# CPC014 HT29 6H-hy-10044-10.0

Organism: Homo sapiens
Source: Enrichr library LINCS L1000 Chem Pert
Set type: genes differentially expressed after treatment with a drug or compound
Resource: https://clue.io/

Up-regulated or higher (48):
- ADA (adenosine deaminase)
- ADCYAP1 (adenylate cyclase activating polypeptide 1)
- ADSL (adenylosuccinate lyase)
- AKIRIN2-AS1
- ALDOB (aldolase, fructose-bisphosphate B)
- ANGPT2 (angiopoietin 2)
- ANK1 (ankyrin 1)
- APOA1 (apolipoprotein A1)
- APOOL (apolipoprotein O like)
- ATF2 (activating transcription factor 2)
- BBS9 (Bardet-Biedl syndrome 9)
- BLVRB (biliverdin reductase B)
- CA4 (carbonic anhydrase 4)
- CACNA1G (calcium voltage-gated channel subunit alpha1 G)
- CACNB2 (calcium voltage-gated channel auxiliary subunit beta 2)
- CACNG5 (calcium voltage-gated channel auxiliary subunit gamma 5)
- CAPN1 (calpain 1)
- CAPN10 (calpain 10)
- CBLL1 (Cbl proto-oncogene like 1)
- CDX1 (caudal type homeobox 1)
- CHRNG (cholinergic receptor nicotinic gamma subunit)
- CLEC4A (C-type lectin domain family 4 member A)
- COQ8A (coenzyme Q8A)
- CRELD2 (CRELD disulfide isomerase 2)
- CRTC3 (CREB regulated transcription coactivator 3)
- CRY2 (cryptochrome circadian regulator 2)
- CRYZ (crystallin zeta)
- CYP2E1 (cytochrome P450 family 2 subfamily E member 1)
- DKK3 (dickkopf Wnt signaling pathway inhibitor 3)
- DUSP22 (dual specificity phosphatase 22)
- EBP (EBP cholestenol delta-isomerase)
- EPHA3 (EPH receptor A3)
- FOSL1 (FOS like 1, AP-1 transcription factor subunit)
- FOXN3 (forkhead box N3)
- GPER1 (G protein-coupled estrogen receptor 1)
- HIGD1B (HIG1 hypoxia inducible domain family member 1B)
- HIGD2A (HIG1 hypoxia inducible domain family member 2A)
- IDUA (alpha-L-iduronidase)
- JPT2 (Jupiter microtubule associated homolog 2)
- KCNQ2 (potassium voltage-gated channel subfamily Q member 2)
- KIAA0753 (KIAA0753)
- KIF18B (kinesin family member 18B)
- PKP3 (plakophilin 3)
- PPFIBP1 (PPFIB scaffold protein 1)
- PROS1 (protein S)
- PTBP2 (polypyrimidine tract binding protein 2)
- RAC2 (Rac family small GTPase 2)
- SMC1A (structural maintenance of chromosomes 1A)

Down-regulated or lower (47):
- ADAMTS2 (ADAM metallopeptidase with thrombospondin type 1 motif 2)
- ALX3 (ALX homeobox 3)
- ARF1 (ARF GTPase 1)
- ARHGAP29 (Rho GTPase activating protein 29)
- ASB4 (ankyrin repeat and SOCS box containing 4)
- BATF (basic leucine zipper ATF-like transcription factor)
- BMP1 (bone morphogenetic protein 1)
- BMP7 (bone morphogenetic protein 7)
- BTD (biotinidase)
- CA12 (carbonic anhydrase 12)
- CACNA1I (calcium voltage-gated channel subunit alpha1 I)
- CBFA2T2 (CBFA2/RUNX1 partner transcriptional co-repressor 2)
- CD84 (CD84 molecule)
- CEP290 (centrosomal protein 290)
- CHD8 (chromodomain helicase DNA binding protein 8)
- COBLL1 (cordon-bleu WH2 repeat protein like 1)
- CORIN (corin, serine peptidase)
- CR2 (complement C3d receptor 2)
- CTTN (cortactin)
- DPP6 (dipeptidyl peptidase like 6)
- DRC4 (dynein regulatory complex subunit 4)
- EDA (ectodysplasin A)
- EDA2R (ectodysplasin A2 receptor)
- EED (embryonic ectoderm development)
- FBN1 (fibrillin 1)
- FHL2 (four and a half LIM domains 2)
- FTCD (formimidoyltransferase cyclodeaminase)
- GABRE (gamma-aminobutyric acid type A receptor subunit epsilon)
- GRIN1 (glutamate ionotropic receptor NMDA type subunit 1)
- HLA-DRA (major histocompatibility complex, class II, DR alpha)
- HS3ST1 (heparan sulfate-glucosamine 3-sulfotransferase 1)
- HSP90AB1 (heat shock protein 90 alpha family class B member 1)
- IFNA2 (interferon alpha 2)
- IL16 (interleukin 16)
- IMPG1 (interphotoreceptor matrix proteoglycan 1)
- ITCH (itchy E3 ubiquitin protein ligase)
- LPGAT1 (lysophosphatidylglycerol acyltransferase 1)
- MACF1 (microtubule actin crosslinking factor 1)
- MAP3K4 (mitogen-activated protein kinase kinase kinase 4)
- MTCL1 (microtubule crosslinking factor 1)
- NAXD (NAD(P)HX dehydratase)
- NCK2 (NCK adaptor protein 2)
- RXYLT1 (ribitol xylosyltransferase 1)
- SESN1 (sestrin 1)
- TNIP1 (TNFAIP3 interacting protein 1)
- UBE3C (ubiquitin protein ligase E3C)
- ZNF586 (zinc finger protein 586)
